Organism: Homo sapiens
Source: Harmonizome dataset Tahoe Therapeutics Tahoe 100M Perturbation Atlas
Set type: drug perturbation
Association: gene-drug perturbation associations by differential expression of gene following drug perturbation
Measurement: gene expression by RNA-seq

Increased expression (100):
LAMB3 MYO6 LMO7 TRIO LAMC2 MACF1 GPRC5A ITGA2 CTNND1 SMAD3 NRIP1 EMP1 ZFAND3 NCEH1 BCAR3 DSCAM KRT17 MYH9 ARHGEF28 PRRC2C TMSB4X EIF1 PDLIM5 OSBPL3 DCBLD2
SMURF2 IGFBP3 SAMD4A JMJD1C ERBIN ERRFI1 EGFR AFDN RUNX1 HNRNPA1 EZR INHBA KRT8 MAML2 TNIP1 UBE2H KRT7 IL1RAP MYO5B B4GALT5 PABPC1 ARHGAP29 RASAL2 EEF1A1 DSG2
ANXA2 ACTN4 AKT3 UBC GOLGA4 IGF2BP2 F3 EIF4A2 CLIP4 SLTM ITGB1 CLTC ABL2 MYO1E TAF15 LAMA4 BMAL2 MUC4 WWC1 MBNL2 PATJ BRD2 NPM1 CALR PICALM
HERC4 EIF4G2 TAF1D FRMD6 EPS8 DDX5 FNDC3B GAREM1 ASAP1 HDAC9 AKAP12 ETS1 NFAT5 ABTB2 WAC MYOF PHLDB2 TNFRSF21 SENP5 HIVEP2 NEDD4L ARIH1 BCL2L1 VMP1 SEMA3A

Decreased expression (100):
- GAPDH (glyceraldehyde-3-phosphate dehydrogenase)
- RPL35A (ribosomal protein L35a)
- NDRG1 (N-myc downstream regulated 1)
- FTH1 (ferritin heavy chain 1)
- ERO1A (endoplasmic reticulum oxidoreductase 1 alpha)
- POTEF (POTE ankyrin domain family member F)
- FTL (ferritin light chain)
- FOSL1 (FOS like 1, AP-1 transcription factor subunit)
- TMSB10 (thymosin beta 10)
- IFI27 (interferon alpha inducible protein 27)
- EGR1 (early growth response 1)
- RPLP1 (ribosomal protein lateral stalk subunit P1)
- HMGA1 (high mobility group AT-hook 1)
- PPDPF (pancreatic progenitor cell differentiation and proliferation factor)
- RPS6 (ribosomal protein S6)
- ZFP36L1 (ZFP36 like 1 zinc finger CCCH-type)
- FOS (Fos proto-oncogene, AP-1 transcription factor subunit)
- TOP2A (DNA topoisomerase II alpha)
- TMEM123 (transmembrane protein 123)
- KRT19 (keratin 19)
- PDIA3 (protein disulfide isomerase family A member 3)
- PARP14 (poly(ADP-ribose) polymerase family member 14)
- NUCKS1 (nuclear casein kinase and cyclin dependent kinase substrate 1)
- PTMA (prothymosin alpha)
- RBPJ (recombination signal binding protein for immunoglobulin kappa J region)
- HMGB1 (high mobility group box 1)
- TPM4 (tropomyosin 4)
- CENPF (centromere protein F)
- PHLDA1 (pleckstrin homology like domain family A member 1)
- IFI6 (interferon alpha inducible protein 6)
- RPL23 (ribosomal protein L23)
- EPSTI1 (epithelial stromal interaction 1)
- P4HB (prolyl 4-hydroxylase subunit beta)
- RPS19 (ribosomal protein S19)
- ENO1 (enolase 1)
- IFITM3 (interferon induced transmembrane protein 3)
- YBX1 (Y-box binding protein 1)
- IFITM1 (interferon induced transmembrane protein 1)
- VDAC1 (voltage dependent anion channel 1)
- MX1 (MX dynamin like GTPase 1)
- S100A11 (S100 calcium binding protein A11)
- IFIT3 (interferon induced protein with tetratricopeptide repeats 3)
- DDX60 (DExD/H-box helicase 60)
- STAT1 (signal transducer and activator of transcription 1)
- LGALS3BP (galectin 3 binding protein)
- IFI44 (interferon induced protein 44)
- HSP90AB1 (heat shock protein 90 alpha family class B member 1)
- ATN1 (atrophin 1)
- ARL6IP1 (ARL6 interacting reticulophagy regulator 1)
- COXFA4L3 (cytochrome c oxidase associated subunit FA4L3)
- CD44 (CD44 molecule (IN blood group))
- IFI44L (interferon induced protein 44 like)
- ATP5F1B (ATP synthase F1 subunit beta)
- PFN1 (profilin 1)
- HLA-A (major histocompatibility complex, class I, A)
- HSP90B1 (heat shock protein 90 beta family member 1)
- RPL35 (ribosomal protein L35)
- RPS17 (ribosomal protein S17)
- ATP5F1E (ATP synthase F1 subunit epsilon)
- PRELID2 (PRELI domain containing 2)
- UFM1 (ubiquitin fold modifier 1)
- PDE8A (phosphodiesterase 8A)
- TNFSF10 (TNF superfamily member 10)
- PCBP2 (poly(rC) binding protein 2)
- VIM (vimentin)
- NQO1 (NAD(P)H quinone dehydrogenase 1)
- PKM (pyruvate kinase M1/2)
- IFI16 (interferon gamma inducible protein 16)
- RPS14 (ribosomal protein S14)
- LOC102724023 (glutamine amidotransferase class 1 domain containing 3B)
- RPL34 (ribosomal protein L34)
- SERPINA3 (serpin family A member 3)
- MX2 (MX dynamin like GTPase 2)
- BCL9L (BCL9 like)
- TFG (trafficking from ER to golgi regulator)
- TNFRSF10D (TNF receptor superfamily member 10d)
- RPL38 (ribosomal protein L38)
- TAPBP (TAP binding protein)
- RSAD2 (radical S-adenosyl methionine domain containing 2)
- TSC22D2 (TSC22 domain family member 2)
- RPS8 (ribosomal protein S8)
- FOSB (FosB proto-oncogene, AP-1 transcription factor subunit)
- ARL6IP5 (ARF like GTPase 6 interacting protein 5)
- RPS15 (ribosomal protein S15)
- HMGN2 (high mobility group nucleosomal binding domain 2)
- PFKFB4 (6-phosphofructo-2-kinase/fructose-2,6-biphosphatase 4)
- RPLP2 (ribosomal protein lateral stalk subunit P2)
- SERPINB1 (serpin family B member 1)
- IFIH1 (interferon induced with helicase C domain 1)
- HELZ2 (helicase with zinc finger 2)
- ADM (adrenomedullin)
- PERP (p53 apoptosis effector related to PMP22)
- RPL36 (ribosomal protein L36)
- IFIT2 (interferon induced protein with tetratricopeptide repeats 2)
- SPINT1 (serine peptidase inhibitor, Kunitz type 1)
- ADGRE5 (adhesion G protein-coupled receptor E5)
- SQSTM1 (sequestosome 1)
- SERPINA1 (serpin family A member 1)
- UBA6 (ubiquitin like modifier activating enzyme 6)
- ICAM1 (intercellular adhesion molecule 1)

Set: Atazanavir (sulfate)_Panc 03.27
Atazanavir (sulfate) perturbation in Panc 03.27 cell line (Tahoe Therapeutics)
